AB-62-TF27_0.01uM
Homo sapiens, Harmonizome dataset NIBR DRUG-seq U2OS MoA Box Gene Expression Profiles

Dose=0.01uM, (2S,4R)-N-[[2-(aminomethyl)-5-chlorophenyl]methyl]-4-[(4-chlorophenyl)methoxy]-1-[(2R)-2-(methanesulfonamido)-4-piperidin-4-ylbutanoyl]pyrrolidine-2-carboxamide (Novartis, 59765374)

Link: https://pubchem.ncbi.nlm.nih.gov/compound/59765374
Set type: drug perturbation
Association: gene-drug perturbation associations by differential expression of gene following drug perturbation
Measurement: gene expression by RNA-seq

Increased expression (4):
DRD2, THOC6, RPLP2, MANBAL
